Gene set: BC-01-VL44_1uM
Species: Homo sapiens
Database: Harmonizome dataset NIBR DRUG-seq U2OS MoA Box Gene Expression Profiles
Description: Dose=1uM, Lipoic acid, Pyruvate Dehydrogenase Activators targeting DLAT, PDHA1, PDHA2, PDHB (Novartis, 6112)
Link: https://pubchem.ncbi.nlm.nih.gov/compound/6112
Set type: drug perturbation
Association: gene-drug perturbation associations by differential expression of gene following drug perturbation
Measurement: gene expression by RNA-seq

Increased expression (1):
PPDPF
